Cytarabine (hydrochloride)_SW 1271
Homo sapiens, Harmonizome dataset Tahoe Therapeutics Tahoe 100M Perturbation Atlas

Cytarabine (hydrochloride) perturbation in SW 1271 cell line (Tahoe Therapeutics)

Set type: drug perturbation
Association: gene-drug perturbation associations by differential expression of gene following drug perturbation
Measurement: gene expression by RNA-seq

Increased expression (100):
RBM39, BIRC3, HSP90AA1, SET, NPM1, NUP58, WAC, GOLGA4, TAF1D, SREK1, PABPC1, PUM2, DEK, HNRNPC, DERA, RSRC2, TFG, TENT2, SETD5, HNRNPH1, NAMPT, PALM2AKAP2, PCBP2, B2M, HSPA5,
ARIH1, TBK1, HELZ, HSP90AB1, HNRNPU, RPL12, FXR1, BIRC2, RPL4, MATR3, EIF3A, RAB7A, RPS12, ZNF292, SPAG9, HNRNPM, NAP1L1, PDS5B, HNRNPA1, RBM33, BCLAF1, CXCL8, CCNL1, AHCTF1, PHIP,
PRPF40A, ITCH, DENND4A, USP3, EEF1A1, RPL23, ANXA1, LRRFIP2, UGCG, RTN4, EEF2, ECT2, RPLP1, OLA1, RAB6A, SRPK2, HSP90B1, DYRK1A, XPO1, DIAPH3, CDC5L, DDX46, MEF2A, IPO7, MYL6,
UBE2D3, KIF5B, PRRC2C, KDM6A, TMEM123, GLS2, DSCAM, CANX, PNISR, HSPA4, UBA6, PRPF8, PAWR, SDC4, ATP11B, WDR36, SFPQ, MAPRE1, MAP2K1, MAP4K3, CHD1, GARS1, PRKDC, HLA-B, YWHAG

Decreased expression (100):
GAPDH, IGFBP3, FNDC3B, HMGA2, VIM, PRKCA, PITPNC1, TMSB10, DST, AGAP1, NAV2, FLNB, ATXN1, ATM, DNER, PLOD2, GPC6, KCNMA1, ZBTB20, NDRG1, PYGL, INTS6, NT5E, PHLDB2, UACA,
ANGPTL4, ZSWIM6, THSD4, MACF1, GBE1, TBC1D8, EFNA5, FMN1, SEMA3A, IMMP2L, ITGA2, SLC38A2, SERPINE2, CD44, PRSS23, ERRFI1, SEMA4B, LDHA, TM4SF1, ARHGEF28, PCED1B, CD55, PRR16, IGF2, ZMYND8,
BABAM2, RAI14, BICD1, PRH1, PBX3, UTRN, PMEPA1, MAPKAP1, CALM1, MAP3K20, LMO7, NPAS2, MTHFD1L, CAPRIN2, PKM, SCLT1, TCF12, HILPDA, ASAP2, MYO9A, EXOC4, AEBP2, CDH4, ABR, ACER3,
ZNF609, FTH1, BASP1, BBS9, IL1RAP, SYNJ2, RGS17, PTK2, PHLDA1, EPAS1, MDGA2, EGFR, MAML3, MBD5, BRIP1, SLC2A13, SPOCK1, RNF213, RPS6KA2, DPYD, SMURF2, NALCN, RAD51B, SEMA3C, ANKRD28
